Gene list: KU-C104145
Species: Homo sapiens
Database: Enrichr library LINCS L1000 Chem Pert Consensus Sigs
Set type: genes differentially expressed after treatment with a drug or compound
Resource: https://maayanlab.cloud/sigcom-lincs/#/Download

Up-regulated or higher (248):
ACADM, ACTB, ACTC1, ACVR1B, ADGRF5, AHNAK, ALDH3A2, AMDHD2, ANXA6, AP1S1, APBA2, ARHGAP32, ARHGDIB, ATAD2, AURKB, AUTS2, BAALC, BST2, BZW2, C3AR1, C4BPB, CA12, CA2, CALR, CAMK2N1,
CANT1, CASP2, CD22, CD53, CDA, CDC20, CDC25B, CFD, CHEK1, CHPT1, CLC, CLDN10, COBL, COL4A5, COL6A1, COL6A2, COL9A2, COLEC12, CORO1A, CPS1, CPSF1, CRABP2, CS, CSAD, CST6,
CTSG, CYTL1, DEFA4, DEPTOR, DHFR, DLD, DLST, DMXL2, DNAJA3, DOCK2, DSP, DTX4, EEF1A2, EFHD1, EIF2S3, EIF4G1, EIF5A, ELANE, EMILIN1, ENC1, EPN2, ERBB2, FAM216A, FAM3C, FCGBP,
FUBP1, GABRE, GAL, GALNT6, GANAB, GATM, GFAP, GNAS, GPR37, GTF3A, HAL, HAMP, HEY1, HHEX, HMGB1, HMGN1, HNRNPL, HOXA5, HOXB6, HOXC10, HOXC6, HTATSF1, IARS2, IDH2, IFI44,
IFIT1, IFITM2, IGFBP1, IGFBP5, IGSF3, INHBB, ISG15, ITGB4, ITM2A, JUP, KAZN, KBTBD11, KCTD3, KIF20A, KLK10, KLK6, KLK7, KLK8, LAMA4, LDHA, LIF, LIMA1, LMNB1, LMO4, MAPT,
MARCKSL1, MCM6, MCOLN1, MEF2C, MEIS1, MEIS2, MFAP4, MMP9, MPO, MRC2, MS4A3, MSL1, MSLN, MST1, MTUS1, MUC5B, MXRA5, MXRA8, MYO5C, MYRF, NABP2, NCAM1, NDST1, NDUFAF1, NHERF1,
NMU, NOP56, NR2F1, NR2F2, NUAK1, NUP85, NUSAP1, NVL, OBSL1, PA2G4, PAEP, PAN2, PAX6, PAXIP1, PBX1, PCGF3, PCLAF, PCNA, PDIA3, PDLIM3, PEG3, PI3, PITX1, PLAC8, PLEKHJ1,
PMP22, POGZ, POLR2L, PRG2, PRMT1, PRPF19, PRSS21, PRSS3, PSRC1, PXDN, RAB8A, RABEP1, RACGAP1, RAD23B, RAP2C, RBBP7, RBP1, RETSAT, RFTN1, RGS10, RHOBTB3, RHOF, RNASE2, RRBP1, RTN2,
SCD5, SCN3A, SELENOP, SERPINB5, SERPING1, SHB, SLC17A9, SLC35E2B, SLC46A3, SLF2, SNCAIP, SNX5, SORL1, SOX9, SPARCL1, SPATS2, SPON1, SRI, SRSF1, STAB1, STAP1, STAR, TACC3, TARBP1, TCAF1,
TENM3, TF, TFF2, TFPI, TIMP1, TIMP3, TOP1, TOP2A, TPD52, TPX2, TRAPPC3, TYMS, U2AF1, UGT2B28, UTP20, VPS28, VPS72, WLS, WSB1, WT1, ZEB1, ZNF281, ZNF804A

Down-regulated or lower (242):
GCLM, C2CD5, PLPP1, TGFBI, PTHLH, SLC7A5, TRIB2, SERPINI1, KRAS, SGCB, SDCBP, SLC7A11, LDHB, STXBP6, STAG2, MT1F, ANXA5, CCL20, CBR3, MAFB, ARG2, OSTM1, SCD, EMX2, SQSTM1,
ACSL1, AKR1C1, BTG2, CH25H, RNASE6, HTATIP2, MAMLD1, SOAT1, UQCRB, ATP6V1D, MOCOS, QPCT, CIAPIN1, PPP1R15A, HMG20B, IRF6, CLGN, CYP4B1, SERINC5, AHNAK2, NPY, TPST2, PYROXD1, IDH1, AP1S2,
P4HTM, CTBP2, SLC6A8, CASP4, SLCO4C1, SFRP1, CDH2, SEL1L3, FGF13, GPNMB, XYLT1, TNFRSF11B, BCAT1, AKT3, ALDH1A2, KLRB1, TMEM47, CDKN1A, MT1M, GOLT1B, TP63, UCHL1, CSRP1, MMP7, PSAT1,
CYP1B1, TKT, ANXA1, RAB38, MFAP5, APOLD1, LEFTY1, PFN2, CXADR, SH3YL1, CHRDL1, ESRP1, GDF15, CSRP2, FIS1, PCK2, KYNU, DKK1, FBXL12, ADGRG2, SYT1, PPP2R3C, PTPRG, NEU1, OFD1,
TCIM, UGDH, ADIRF, TSPYL5, CRISPLD2, DYNC1LI2, SOX17, FGR, GPM6B, SELE, TMSB15A, CRISP3, MT1G, ALCAM, SAMM50, AHR, CCN3, PPM1B, HSPA6, MXRA7, PTGER4, CMAS, CDH1, KCNJ15, MT1X,
RGS5, GDE1, RECQL, QKI, NANS, IL1A, ATF3, NDRG1, TSPO, ZBTB38, SLC3A1, GLDC, ETNK1, CES1, HSPA2, AKR1B1, CHAC1, ASNS, MCAM, ACKR3, AKAP7, BPGM, UPK1A, ANXA2, CHMP4A,
FXYD3, BIRC3, STC2, VPREB1, CASP1, TNFAIP8, TAC1, CXCL8, VAT1, XCL1, THUMPD1, MAGEA3, MAP1LC3B, FZD5, BTG1, CAST, ID4, FBXO11, EPS8, PIR, GPX2, EMP1, PENK, STK24, TGIF1,
LEF1, APOBEC3G, NEDD9, MLF1, HLA-DPB1, MYLIP, PGD, CCR2, ALDH1A1, GPX1, CDC42EP3, OGFRL1, LRIG1, PLP1, STEAP1, FGF2, CEACAM6, UVRAG, UPP1, SPOCK1, DDIT4, ADCY7, NT5E, SAT1, NETO2,
CCN2, TMEM123, CRYAB, TNFAIP2, PDGFA, SCGB2A1, IDO1, LSM5, ABCC1, CDKN1B, TUFT1, GTPBP8, FMO2, WFDC2, MITF, GCLC, RABEP2, P2RY14, GAREM1, VLDLR, MT1H, ABCC4, NKG7, KCTD5, RRAS2,
CPM, GBE1, MMP3, PID1, CORO1C, ARL4A, ASPH, HMOX1, RAPGEF2, AGA, ECM1, AKR1C2, AMMECR1, MT1HL1, MMP12, MT1E, IL7R
